CAT
Homo sapiens, Harmonizome dataset CM4AI KOLF21J CRISPRi Gene Perturbation Atlas

catalase. This gene encodes catalase, a key antioxidant enzyme in the bodies defense against oxidative stress. Catalase is a heme enzyme that is present in the peroxisome of nearly all aerobic cells. Catalase converts the reactive oxygen species hydrogen peroxide to water and oxygen and thereby mitigates the toxic effects of hydrogen peroxide. Oxidative stress is hypothesized to play a role in the development of many chronic or late-onset diseases such as diabetes, asthma, Alzheimer's disease, systemic lupus erythematosus, rheumatoid arthritis, and cancers. Polymorphisms in this gene have been associated with decreases in catalase activity but, to date, acatalasemia is the only disease known to be caused by this gene. [provided by RefSeq, Oct 2009] (NCBI Entrez Gene Database, 847)

Set type: gene perturbation
Association: gene-gene perturbation associations by differential expression of gene A following perturbation of gene B
Measurement: gene expression by RNA-seq

Increased expression (248):
NCAN, RSPH6A, PRICKLE4, UQCRFS1, PGAM2, TRIM13, GFRA3, EPPIN, PCDHB1, TM4SF1, GPR158, TNFSF15, IL5RA, MRPL53, SLC46A2, NPM3, P2RY2, MS4A6E, NHP2, COL19A1, TMPRSS11D, FAM187B, AGTR1, EGFLAM, FNBP4,
PARP3, SLC5A8, VTN, FGD2, SKOR1, KCNJ9, NLRP10, TMEM79, FRRS1, SPNS2, RGPD3, FAM229A, ACVRL1, ZNF345, C1GALT1C1L, MISP, B3GNT6, ATOH1, MPL, PCDH8, B3GALT2, PTH2, SULT1A2, NEU4, TNFSF13,
SHCBP1L, GPR26, TAL2, SLC23A3, VAMP2, TGFB3, VPS8, C11orf87, THRSP, CLCN4, GDA, SPMIP10, ALDOB, ZAR1, UNC93A, ROPN1B, CCER2, ALX4, DOK7, OR52E5, SHPRH, TEP1, ABO, LAMA4, UBE2QL1,
EIF2S3B, GPAT3, CIROZ, THSD8, ANKRD42-DT, SYT15B, CIMAP1C, H4C12, H4C14, RHEX, SMIM43, TMEM272, CCDC197, SELENON, ARSL, DYNAP, HNF1A, GDF10, OVOL3, SIM2, CXCL16, TMEM235, INO80E, NXPE1, TRIM63,
MAGEB1, MAGEB2, LTBP2, PCDHB13, IFIT2, LYLDT1, PRRT4, PYROXD1, WDR93, PXDC1, NOXA1, GPR85, PNPLA1, COPE, FAM131C, PTH, NR0B1, CACNG2, CCDC121, C1QTNF9, RHOXF2, ANKRD62, GOLGA6D, TMED6, DRD3,
PREP, BAHCC1, FOXE1, LRRN2, KCNN4, KISS1, ACY1, SIAH3, PLA1A, KLK10, KLHL41, CYP2A6, SERPIND1, GBA3, LMNB2, GPATCH2L, LRCOL1, NACA2, GP2, EFCAB6, MAMDC4, GET4, NOX3, SMIM23, HOGA1,
PTDSS1, CHRNA1, OTP, SHANK1, C10orf105, UNC5B, FKBP1C, LIF, ZNF835, MACROD1, BEX2, EIF4E1B, HLA-DQB1, DLGAP4, CALM3, ADCY2, PCDHAC2, PRR35, PLCL1, TF, HS6ST2, DMRT2, DEFA6, PHF23, BCL2L15,
RGS4, LYPD5, SEL1L2, SLC25A34, KCNA1, CHST6, CSNK2A3, PODN, GPR78, AMELX, EBI3, ALDH1A1, TCF3, OR6B3, NFRKB, APOA1, GALNT5, LPO, POPDC2, OR14A2, METTL21C, HLA-DPA1, RNF39, TNFSF4, ABCA4,
PRDM1, SLC22A6, IL18R1, ANKRD42, BOLA2, COL2A1, TECTA, CAMK1G, PCDHGA11, SCIN, FOXG1, AHSG, METTL2A, SZT2, CARNS1, CMPK2, RFC3, ZBED6, NAT16, LRRC74B, KCNH8, PLGLB1, CCNY, SLITRK3, NTSR1,
ABHD1, MAPK15, PPP1R3A, PADI1, BARD1, ZXDB, TGM1, CARD9, TOMM5, SLC9A8, STK32B, NUDT16, GRTP1, MRPS34, MCF2L2, COL9A1, TEF, PNO1, LTB4R, ATF6, PSME1, SHBG, PPEF1

Decreased expression (87):
GRID2, MARCHF9, GABRA2, CNTNAP5, NIPSNAP3A, PRKAG2, ELAVL3, TMEM9B, IFIT3, ORAI1, CA7, ZNF354B, SGTB, SMC1B, NMNAT2, MANEAL, DPYSL5, PBDC1, FLT4, PCDHB16, CCDC12, CIBAR1, CFAP418, DOP1A, RADX,
RIOX1, HTRA2, F11R, UNC80, SLC41A2, PALLD, C19orf47, PRRT1, DEPDC1, ZIC5, SCAND3, PIK3C3, FIGN, DHTKD1, ZNF112, TRAPPC11, GRK6, MTFR2, MIEF2, ANKRD33B, ZNF426, IL18, KHDC1, DCTN1, ARL13B,
COL27A1, FAT3, CALCOCO1, C3orf62, SPATA13, ELP6, SAMD4A, ABCG2, BAIAP2, NIPSNAP1, LRIG3, ZNF319, PAQR7, INPP5D, WDR25, KIF1A, KAT2B, DISP2, DOC2B, CAV1, TULP4, ARL15, CYTH2, DENND3, MTRF1,
AMOT, APMAP, SRSF12, PMM2, TP53BP1, RAB17, TIA1, GRIN2B, SERHL2, CHD1, PPP1R2, SNAPC2
